Organism: Mus musculus
Source: Enrichr library HDSigDB Mouse 2021
Set type: gene signatures collected for Huntington's disease research
Resource: https://www.hdinhd.org/

Genes (130):
Pop4 P2ry12 Pkib Churc1 Slc25a40 Cav2 Gpr34 Pex3 Lrrc40 Rsrc1 Slc25a17 Rbm43 Cpped1 Xrn2 Lias Snrpb2 Nsmce1 Tcerg1 Srsf12 Arb2a Ginm1 Ufd1 Tbc1d23 Mpp1 Lgals8
Btf3l4 Nipsnap3b Rnf13 Trmt6 Riok2 Cep57 Lrrn3 Decr2 Adprm Skida1 Klhl7 Cetn3 Spata6l Katnbl1 Pigp Gbe1 Bbs5 Ebag9 Cwc27 Ino80c Sfxn1 Tmem19 Klhl4 Gstm4 Cmc1
Nova1 Rcbtb2 Fbxl5 Borcs7 Mblac2 Tram1 Snx4 Wls Atg10 Prpsap2 Ift38 Ptrh2 Mphosph6 Atp6ap1l Hmgcll1 Elp2 Mier1 Dennd10 Mettl8 Coq3 Sord Dipk1a Mir22hg Rbm34 Prkaa1
Lyrm2 Fech Tceal7 Zfp2 Rae1 Fam204a Eif2b3 Rab2b Stk3 Idh1 Sgcb Cntn6 Mreg Cryl1 Dhrs7 Sgk3 Rwdd2b Commd3 Ankrd49 Dars2 Rufy1 Haus2 Rfc4 Hbp1 Pdss2
Scfd1 Nucks1 Bivm Akap7 Msh3 Eif4b Pdzd11 Xrcc5 Snn Ifit2 Wsb1 Nipsnap2 Gemin6 Mnat1 Eny2 Ift46 Timcc Ccdc71l Snapin Taf1b Med30 Gorab Ankra2 Ica1 Rnf170
Zfp37 Rab33b Faf1 Ccne2 Pts

Gene list: Cortex RNA M42 Module (Lightcyan1) PMID26900923
Study: PMID:26900923
